BRD-K01436366_XMD-1150_SKBR3_24_h_1.11_um
Homo sapiens, Harmonizome dataset LINCS L1000 CMAP Signatures of Differentially Expressed Genes for Small Molecules

Set type: small molecule perturbation
Association: gene-small molecule associations by differential expression of gene following small molecule perturbation
Measurement: gene expression by L1000 assay

Increased expression (44):
- 1060P11.3
- ALCAM (activated leukocyte cell adhesion molecule)
- ALDOC (aldolase, fructose-bisphosphate C)
- AREG (amphiregulin)
- ARHGAP29 (Rho GTPase activating protein 29)
- AUTS2 (activator of transcription and developmental regulator AUTS2)
- BNIP3L (BCL2 interacting protein 3 like)
- CD9 (CD9 molecule)
- CERS6 (ceramide synthase 6)
- CYB5A (cytochrome b5 type A)
- DHCR24 (24-dehydrocholesterol reductase)
- DLK1 (delta like non-canonical Notch ligand 1)
- DMXL2 (Dmx like 2)
- DSE (dermatan sulfate epimerase)
- EREG (epiregulin)
- FGFR2 (fibroblast growth factor receptor 2)
- FOLR1 (folate receptor alpha)
- GATA2 (GATA binding protein 2)
- GOLGA8B (golgin A8 family member B)
- GRB10 (growth factor receptor bound protein 10)
- GRN (granulin precursor)
- GSDME (gasdermin E)
- H2BC12 (H2B clustered histone 12)
- H2BC12L (H2B clustered histone 12 like)
- HLA-DQA1 (major histocompatibility complex, class II, DQ alpha 1)
- IGFBP2 (insulin like growth factor binding protein 2)
- ITGAV (integrin subunit alpha V)
- JAG1 (jagged canonical Notch ligand 1)
- MAN1A1 (mannosidase alpha class 1A member 1)
- MXRA7 (matrix remodeling associated 7)
- MYO6 (myosin VI)
- NAGK (N-acetylglucosamine kinase)
- NKTR (natural killer cell triggering receptor)
- NPIPB3 (nuclear pore complex interacting protein family member B3)
- NRGN (neurogranin)
- PRKAR2B (protein kinase cAMP-dependent type II regulatory subunit beta)
- PYGL (glycogen phosphorylase L)
- RADX (RPA1 related single stranded DNA binding protein, X-linked)
- SAT1 (spermidine/spermine N1-acetyltransferase 1)
- SRSF6 (serine and arginine rich splicing factor 6)
- STAB1 (stabilin 1)
- TFAP2B (transcription factor AP-2 beta)
- TRA2A (transformer 2 alpha homolog)
- TSPAN13 (tetraspanin 13)

Decreased expression (68):
- AKR1C3 (aldo-keto reductase family 1 member C3)
- ALDH1A1 (aldehyde dehydrogenase 1 family member A1)
- ANXA1 (annexin A1)
- ASPN (asporin)
- ATP6V0E2 (ATPase H+ transporting V0 subunit e2)
- CCL2 (C-C motif chemokine ligand 2)
- CDH19 (cadherin 19)
- CEACAM1 (CEA cell adhesion molecule 1)
- CILP (cartilage intermediate layer protein)
- COL15A1 (collagen type XV alpha 1 chain)
- COL3A1 (collagen type III alpha 1 chain)
- CRYAB (crystallin alpha B)
- CSRP2 (cysteine and glycine rich protein 2)
- CXCL1 (C-X-C motif chemokine ligand 1)
- CXCL5 (C-X-C motif chemokine ligand 5)
- CYBA (cytochrome b-245 alpha chain)
- E2F2 (E2F transcription factor 2)
- EDNRB (endothelin receptor type B)
- ENOPH1 (enolase-phosphatase 1)
- EPB41L3 (erythrocyte membrane protein band 4.1 like 3)
- FABP4 (fatty acid binding protein 4)
- FKBP11 (FKBP prolyl isomerase 11)
- FMOD (fibromodulin)
- FXYD3 (FXYD domain containing ion transport regulator 3)
- FZD7 (frizzled class receptor 7)
- GALNT12 (polypeptide N-acetylgalactosaminyltransferase 12)
- GBP2 (guanylate binding protein 2)
- GNAI1 (G protein subunit alpha i1)
- GPM6B (glycoprotein M6B)
- GRIA2 (glutamate ionotropic receptor AMPA type subunit 2)
- HK2 (hexokinase 2)
- HOXA5 (homeobox A5)
- HSPB8 (heat shock protein family B (small) member 8)
- ICAM3 (intercellular adhesion molecule 3)
- IFRD2 (interferon related developmental regulator 2)
- IGF1 (insulin like growth factor 1)
- IKBKE (inhibitor of nuclear factor kappa B kinase subunit epsilon)
- LAMA4 (laminin subunit alpha 4)
- LAMP5 (lysosome associated membrane protein 5)
- LTF (lactotransferrin)
- MAL (mal, T cell differentiation protein (MAL blood group))
- MGP (matrix Gla protein)
- MUC5B (mucin 5B, oligomeric mucus/gel-forming)
- NIBAN1 (niban apoptosis regulator 1)
- NPR3 (natriuretic peptide receptor 3)
- PCLAF (PCNA clamp associated factor)
- PLAAT4 (phospholipase A and acyltransferase 4)
- PLAC8 (placenta associated 8)
- PLPP1 (phospholipid phosphatase 1)
- POSTN (periostin)
- PROM1 (prominin 1)
- PSMB8 (proteasome 20S subunit beta 8)
- PTPRZ1 (protein tyrosine phosphatase receptor type Z1)
- PYCR1 (pyrroline-5-carboxylate reductase 1)
- RGS5 (regulator of G protein signaling 5)
- S100P (S100 calcium binding protein P)
- SFN (stratifin)
- SFRP1 (secreted frizzled related protein 1)
- SORD (sorbitol dehydrogenase)
- SPRY1 (sprouty RTK signaling antagonist 1)
- TCN1 (transcobalamin 1)
- TFF1 (trefoil factor 1)
- TFF3 (trefoil factor 3)
- TGFB3 (transforming growth factor beta 3)
- TNFAIP6 (TNF alpha induced protein 6)
- TRD (T cell receptor delta locus)
- TRIB2 (tribbles pseudokinase 2)
- TSPAN8 (tetraspanin 8)
